Organism: Homo sapiens
Source: Harmonizome dataset LINCS L1000 CMAP Signatures of Differentially Expressed Genes for Small Molecules
Set type: small molecule perturbation
Association: gene-small molecule associations by differential expression of gene following small molecule perturbation
Measurement: gene expression by L1000 assay

Increased expression (53):
- PSPH (phosphoserine phosphatase)
- CFH (complement factor H)
- MYO6 (myosin VI)
- HBP1 (HMG-box transcription factor 1)
- MAGEA12 (MAGE family member A12)
- GPR37 (G protein-coupled receptor 37)
- MAGEA6 (MAGE family member A6)
- IFI27 (interferon alpha inducible protein 27)
- GABARAPL1 (GABA type A receptor associated protein like 1)
- GBP2 (guanylate binding protein 2)
- MAGEA3 (MAGE family member A3)
- DKK1 (dickkopf Wnt signaling pathway inhibitor 1)
- EFNA1 (ephrin A1)
- KLHL24 (kelch like family member 24)
- KDM3A (lysine demethylase 3A)
- HSD17B11 (hydroxysteroid 17-beta dehydrogenase 11)
- 1060P11.3
- ABCA8 (ATP binding cassette subfamily A member 8)
- ERAP2 (endoplasmic reticulum aminopeptidase 2)
- WASHC4 (WASH complex subunit 4)
- RB1CC1 (RB1 inducible coiled-coil 1)
- STX1A (syntaxin 1A)
- VTCN1 (V-set domain containing T cell activation inhibitor 1)
- OAS1 (2'-5'-oligoadenylate synthetase 1)
- MGP (matrix Gla protein)
- PTCH1 (patched 1)
- WWTR1 (WW domain containing transcription regulator 1)
- NFIB (nuclear factor I B)
- GABRP (gamma-aminobutyric acid type A receptor subunit pi)
- RAB40B (RAB40B, member RAS oncogene family)
- IFITM1 (interferon induced transmembrane protein 1)
- GADD45B (growth arrest and DNA damage inducible beta)
- GUSBP3 (GUSB pseudogene 3)
- CLPX (caseinolytic mitochondrial matrix peptidase chaperone subunit X)
- IFI16 (interferon gamma inducible protein 16)
- CDKN1B (cyclin dependent kinase inhibitor 1B)
- CLEC2B (C-type lectin domain family 2 member B)
- SPARC (secreted protein acidic and cysteine rich)
- LGALS8 (galectin 8)
- GNS (glucosamine (N-acetyl)-6-sulfatase)
- TFPI (tissue factor pathway inhibitor)
- LAMP5 (lysosome associated membrane protein 5)
- EDN3 (endothelin 3)
- TXNL4B (thioredoxin like 4B)
- ERBB3 (erb-b2 receptor tyrosine kinase 3)
- CLU (clusterin)
- MX2 (MX dynamin like GTPase 2)
- MTUS1 (microtubule associated scaffold protein 1)
- TSPAN8 (tetraspanin 8)
- ABHD4 (abhydrolase domain containing 4, N-acyl phospholipase B)
- IGFBP7 (insulin like growth factor binding protein 7)
- PRAME (PRAME nuclear receptor transcriptional regulator)
- MAN2A1 (mannosidase alpha class 2A member 1)

Decreased expression (42):
ADIRF AKR1C2 ALCAM ATP2A3 CCDC86 CD24 CDC25A CEACAM5 COLEC12 CXCL1 CYP1B1 DNAJB1 EFNB2 EMP2 EPHA2 G0S2 GATA2 GJA1 HAS2 HBB HBEGF HLA-DQA1 JAG1 JUN KLF4
MAT2A NKX3-1 PNP PPP1R3C PYCARD RGCC RPA3 SCUBE2 SERTAD2 SNAI2 SOWAHC SQLE TFPI2 TNC TPSAB1 TPSB2 TRIB2

Gene list: BRD-K29395450_PIK-93_BT20_3_h_10_um
